Organism: Homo sapiens
Source: Harmonizome dataset Carcinogenome Chemical Perturbation Carcinogenicity Signatures
Set type: small molecule perturbation
Association: gene-small molecule perturbation associations by differential expression of gene following small molecule perturbation
Measurement: gene expression by L1000 assay

Increased expression (415):
HLA-DMA, ABCC5, MYLK, NANOS3, CXCL2, RPL39L, NOTCH1, NUDT9, ARL4C, MAP7, SNAP25, VAV3, TBP, SERPINE1, KIFBP, POLR2K, SSBP2, JADE2, CBR1, SOCS2, CCNF, MTERF3, FASTKD5, DNMT3A, TRAM2,
CYCS, PLEKHJ1, COG4, GARRE1, RET, SERPINI1, TFG, MBNL1, IKZF1, PLPP2, COX6C, CLTC, SCGB2A1, SCYL3, TNIP1, SGCB, TDP1, HLA-DMB, PSMB1, PGAM4, SDCBP, DYRK3, RBM15B, PLAGL1, MAGED1,
AHNAK2, RTN4, MAEA, ITPRID2, MFAP4, OXCT1, SRSF8, MICB, PLSCR3, SLC9B2, NRTN, NUDC, ROPN1B, ACBD3, CREG1, MRPL18, MAGEA6, RHOA, SCPEP1, PAQR3, TSPYL4, YWHAQ, SETD1B, ARHGAP4, STXBP3,
KLF10, HMGN3, HOXB5, BBOF1, CTSL, STMN2, UCP2, SYNGR2, PMS1, HDAC2, CHRNB2, PEPD, MMP11, FZD6, INTS12, VPREB1, MRPL42, SNRPC, NSG2, TUBA4B, TP53I3, CDK5R2, UBAC1, SDHB, JMJD1C,
SEC13, RB1CC1, ENOPH1, MLF1, DAZAP2, PTX3, HIF1A, COIL, WASF3, FAM3C, OAZ1, TCIM, DIABLO, NPY, DSG2, HMGB3, PARP1, MAGEA1, AGO2, SLC25A5, DDX10, MTCH2, SCGB2A2, SS18L1, HSPA1A,
CCNJ, AHSA1, DNTT, SCGB1D2, SLC35G2, ENY2, CNGA3, TFCP2L1, NINJ2, KCNG2, ETS2, CCDC91, RSRC2, KDELR3, RUVBL2, TRIM37, DBH, KCNH2, AKT1, TPD52L2, DEDD, CDC34, PABPC3, PELI1, ZMYND10,
BAHCC1, USF2, MAPK6, AKR1B1, LAPTM4B, SRY, CCNO, DNAAF11, LGSN, TM2D1, RPL34, LILRB5, ACOT2, RIOK2, DIRAS2, SCNN1B, NDUFV1, LDHB, ENPP4, NNMT, EFHD1, SLC31A2, ZFTA, HBZ, JPT2,
ADCYAP1, PANK3, SH3YL1, PPP4R3B, DCP2, ATP1A3, WDTC1, SYNE3, STIM1, HSPA4L, STARD3, PLK1, SPAG1, PSMD4, KEL, LAMP5, CYB5R3, RPS27, LYPLA1, STX1A, KIFAP3, TM2D3, RGS4, GPX4, HSD17B6,
EMC2, SSNA1, NCSTN, VPS13C, KRT5, ZBBX, CD8A, PNISR, HNRNPH3, TFRC, SLC16A8, GOLGA8N, RIDA, NSD2, HLA-DRB3, ANKRD37, RHD, NDRG4, VRK3, HMGA2, CUEDC1, NUP107, IP6K2, BSPRY, RMDN1,
ACADS, SOX4, RAB4B, PPME1, SLC20A1, SNRPN, TMEM231, ACR, CARTPT, LDHA, TSLIG3A, MED23, RPH3A, LAP3, PPOX, FZD2, YPEL1, SMARCB1, HOXB7, ARF1, RLIM, ZFAND5, IL12A, DNAI1, SEC16A,
MYO5C, SNRNP27, SLC75A1, ADH5, CAPRIN2, RDH14, MRPL15, TXNRD1, PCCB, TPPP3, NPC2, QDPR, POLR2E, AGPAT2, HNRNPM, SCD, FXYD3, ECHDC1, LMO2, C4BPA, RECQL4, CAVIN3, DTNB, MFAP2, NDUFB4,
HLTF, GALC, A1CF, TPST1, HLA-DQB2, PLGLB2, RPLP0, SCAND1, CEP350, SPEF1, SCT, CEP43, ARL2, RIBC2, GNA12, PHF10, IMPA1, CHGB, LYL1, HIVEP1, RPL6, MKNK2, ARF4, LZTFL1, TBC1D13,
APBA3, BSG, MORF4L2, HMOX1, PARD6A, BNIP2, RTL8C, SCAF8, LOC102724428, ARPC5L, ZBTB38, GPT, ZFPM1, ART3, SERPINA6, EIF6, COL16A1, PTPRT, ACTR1A, UBE2D3, IGF2R, XPO6, RPS23, DDX24, ABCA12,
CALY, CDK2AP1, CEP83, CAAP1, SNX16, PTK2, ANAPC5, SF3B5, SCG2, ARID4B, MACIR, COX4I1, SRPX, LMO1, ATP6V1G1, RAB5IF, COX6A1, DNAAF2, OGFOD2, PODXL, TPH1, LOC128966570, ZBTB35, CDK5RAP1, FBLN5,
DNAJA1, PFKM, GSTP1, DNAJB6, PSMD5, TH, TCERG1, RPS13, MRPL30, CDCA4, JAM2, MLXIP, AAAS, SEMA6B, FAM117A, IRF8, ORC3, PM20D1, SERPINH1, HSP90AA1, FBXW2, CCDC68, MELK, TNFAIP3, ZNF518A,
BID, TTYH1, EPB41L4B, ARFGAP2, BMPR1B, TBC1D12, CCL23, CRELD1, EIF4H, SAP25, NOAZFP, RRAGA, CLASRP, RPS15, MPHOSPH6, F9, DNM1L, PGR, NTF3, SPAG6, UGT2B4, FKTN, VCPKMT, INA, TRAPPC12,
ZBTB39, TGFBI, BDNF, RPL39, EFHC1, ABCA1, PLAGL2, CBARP, ADGB, CST2, EFCAB11, RPL7A, HTN1, MYL4, COQ10B

Decreased expression (557):
IARS2, CCNB1, TIMM9, SLC35F2, PCNA, MCM3, CRK, TM9SF3, NT5DC2, YME1L1, GRWD1, GTPBP8, RPIA, RALA, HSD17B10, LOC124907782, TCFL5, PPP2R2D, TBX2, GSTM2, SULT2B1, ZNF430, MCMBP, SYNE2, ABCF3,
SUV39H1, PRKCD, DENND4C, BLMH, TSKU, KIF14, WDR7, ITFG1, OGFOD1, BDH1, CDKN2A, PPP2R2A, PPP2R5A, CYP11A1, FBXO46, EIF3I, CYP1A1, FBXO40, ZNF586, SCIN, MAGT1, RBM10, SLN, LYRM4, ACADVL,
KIAA0319, ARHGEF5, IL22RA1, DCLRE1B, MTPAP, DBF4B, HYOU1, SMARCD3, CHMP4B, EPN3, LOC128966622, ZNF322, AURKA, SREK1IP1, TRIM13, CYBB, FAM204A, CYP17A1, SF3A3, EEF2KMT, PSMF1, MAP2K5, HBEGF, CGB8, ZNF248,
KPNA6, SEMA6C, PPP3R1, LPGAT1, MCM10, PCGF2, ZFP36, TMEM35A, DCSTAMP, NCF2, AMBRA1, PGLS, GSTM4, SH2B2, MYOZ1, AK6, SMYD5, NABP2, DHTKD1, STARD8, DDX42, ARMCX4, SHMT2, TSPOAP1, MAP2K4,
CDH12, DIO2, ZNF580, MCM6, SPTBN4, PPP1R10, SLC4A5, AUNIP, EFNB1, CYP19A1, MMP8, KCTD14, JUN, ATP10B, BHLHE41, CASQ1, DNAJA2, C1QBP, SARS1, CHIT1, EPS8L1, UNC13D, FUT1, ZNF276, TFAP2C,
OBP2A, OSBPL10, GATAD1, HEATR3, ZNF665, SEMA3E, TFAP4, TIMM50, NRF1, RRAGB, OVCA2, TEAD1, TAF1, CDC42, LIFR, STARD5, RARRES1, MMP9, ZHX2, PDIA3, ZNF282, PSMA3, CCR6, ALG8, MTHFD1,
INHA, ZNF124, TFF2, NR1H3, PTPN13, IL10RB, PRCP, GPC1, RIPK4, SPATS2, SLC23A1, NUCKS1, TBX3, BPHL, NDRG3, HDDC2, RACGAP1, TENM4, ASCC2, SMPX, PPP1R26, HAAO, SRR, PYCARD, MARK2,
FIS1, ANXA10, CTNND1, MYOT, MUC3B, SLC1A5, TBXAS1, UBE3C, BMP6, COMMD3, LDB3, PTPN9, TEX11, MRPL4, DYNLT3, THOC7, ERAP2, RPN1, RLF, LRP8, CCNB1IP1, PSTPIP1, NCS1, DHRS9, WAC,
SPIN2A, DNM2, AK4, OBP2B, DTL, KCNK10, GATAD2A, HNRNPCL1, ZNF426, RPS6KA3, LMNB1, MSH3, KYAT3, CSTA, EFR3B, PHKA2, IGF2BP2, IL36G, CLEC5A, EEF1AKMT3, CYTL1, LRRC61, CDC42SE1, NAB2, PAGE4,
PLEKHF1, ARG2, KRT76, PSG7, PFDN1, METTL2A, PDIA4, TXNDC15, TCEAL2, ATP1B1, CTSB, NUBPL, INPP5B, RBMX2, IL1RN, QSER1, ZNF324, MYH2, SKIC8, FARS2, DCAF10, GPRC5B, CDKL1, BCL2A1, PITPNA,
SMG6, ASNS, UBE2O, XPO4, YAP1, RNPEP, KIF4A, CYP2R1, PPP1R12B, PSMA5, TRIM16, NMRK1, UEVLD, FHIT, RSL1D1, INTS5, FXR2, EDEM1, AFF4, SLC13A2, TOMM34, TCIRG1, SCD5, FHL5, CADPS2,
WT1, MEFV, IPO5, ERCC4, CNGB3, COA7, GPRC5C, EIF4EBP1, HDLBP, GABRA3, WDR76, ATP2A1, PAGR1, DERL2, CD163L1, NFATC3, PSME2, HEMK2, ZNF506, SZT2, MEA1, LOC124907090, RPS6KC1, TBL1X, PTCH2,
GCLC, CCND2, APEH, ADPRM, DMAC2L, CITED1, CTCF, CAMTA2, SUN2, CDPF1, KRT4, CSGALNACT1, TYRO3, BCKDK, LAMTOR5, VPS9D1, PTOV1, CCDC22, THNSL2, TNF, TNPO1, CMTR1, LPAR6, FAN1, EIF2AK3,
PHACTR4, PTPN6, SSBP3, SERGEF, TP53BP1, RAPGEFL1, TIMM8A, EXD2, MYO15A, WDR5B, PDSS1, LRRTM2, VPS33A, SLC39A14, KRT32, CRYZL1, FANCF, EPS15L1, PRIM1, UFSP2, DOCK3, OGT, AOC2, RRM2, ARMH3,
PDGFA, GTPBP2, FBXL18, NPHS1, ABI1, TAF4B, CCL7, NANOS1, TPMT, MIS12, CYP1B1, MEAF6, CLEC4E, SMAD5, CEBPD, TMEM100, MLLT10, COLGALT2, CDK3, ZFYVE26, LOC102724560, SARM1, MYOZ3, TMEM35B, VPS11,
TMEM80, CDK14, NLGN4X, HOMER1, RBM3, KLHL27, ITGA2, PCDHGB5, STON1, NSG1, HIPK2, PPFIA2, PEX11A, AMOTL2, IMPG2, UGGT2, MYT1, GIN1, UPP1, AQP9, SNX6, TUBGCP4, ZBTB22, TBC1D10B, SCARA3,
SHOX, ZMYM4, DHX40, ADGRF1, NPIPB6, ZNF274, NLGN4Y, RBBP5, MOCS1, NPEPPS, SYN3, RAB36, GOLGA8A, THNSL1, PEX6, GPHN, MPHOSPH8, RAP1A, BPI, NUDT18, SRF, SDC4, TNFSF15, ARF6, FCN1,
PSEN1, SLC6A12, WASHC5, STK16, FAM114A2, NUDT4, EPS8L3, FERMT1, CCDC106, MRTO4, PTAFR, PRKRIP1, TOB2, SOX15, ABCG2, TBC1D9B, XRCC2, LYPD1, EPB41L5, PROSER1, MICALL2, CDKN2AIP, LIF, TNMD, GINS4,
RAB20, CYTH3, CENPI, ZNF93, SDHAF3, POLD1, RSF1, COX16, GPR31, MARCHF1, TARS1, CASP2, TUBD1, CIAO3, FBL, IFNAR1, ITGAM, LAX1, NIT1, CPED1, HS3ST1, LONRF3, AIG1, C1QTNF1, METTL1,
LYSET, ACP6, IL18, NME6, R3HCC1L, DENND1B, TMEM94, IFNAR2, DHX8, MIER2, LARS1, VIPAS39, TMEM87A, SMPD4, PLN, KCTD13, SPATA20, ASXL3, MRPL23, IPO13, STX8, RBM8A, ADGRD2, GMIP, CCL16,
NRSN2, FLCN, RHBDF1, GET3, NELL2, VSIG10, ATIC, LHFPL6, MYBBP1A, ZIC4, GSR, MGAT4B, CMPK1, LRRC1, PGM5, BEAN1, C2CD2, PQBP1, GDF9, PDE5A, METTL25B, GRHL2, LY6E, CHST15, PANK4,
ZNF611, PDGFC, SIN3B, DEFA4, MATN1, LMO4, EEF1A2, GINS1, STK32B, PTK2B, GINS3, DSTYK, LARP6, CYP20A1, CHAMP1, PCNX2, TMPRSS3, MANF, BYSL, MGP, GSTT1, WDR13, MCC, CCDC102B, CTAGE8,
RBM47, MAK16, CMC4, PKM, SLC11A1, ZNF253, DPP4

Gene set: CRCGN011_HEPG2_24H:F03
dichloroacetic-acid 10.25 um perturbation at 24 h in HEPG2 (Carcinogenome)
